Silenced gene: SPC24
Species: Homo sapiens
Database: CM4AI KOLF21J CRISPRi Gene Perturbation Atlas, Harmonizome

Up-regulated genes (75):
COX19, QDPR, ZNF584, GOLGA6L9, FAAH, SLC5A12, DBI, ZNF70, TMEM240, PHKA2, SERHL2, EMILIN2, WBP1L, TSACC, ACOT6, CHST13, EPHB6, TNKS2, LRP2, MRC1, ADCY7, TAC1, RASSF2, PCGF1, OR56A1,
ANGPTL1, TMSB15B, ZNF627, VIPR1, ACTB, FAAP24, CTNNA2, ZNF513, CATSPERQ, IRX2, BMPER, FBLN5, MICOS13, ZAN, CPZ, RAB33A, TNFRSF13C, TOMM5, ICOSLG, RASL11B, SFN, STARD8, EHHADH, KCNJ12, PEX39,
HIVEP3, MYH14, RFWD3, MBNL3, ARHGEF33, FUBP3, GBX1, TAP2, ERICH1, SSTR2, SMYD5, HNRNPA1L2, TFCP2L1, ZNF572, RBM20, KIF6, MS4A6E, TUBB2B, DACT2, SYNPR, CPNE7, TGFB2, SIGIRR, TSLIG3C, DUSP26
